Gene list: QL-XI-92
Species: Homo sapiens
Database: Enrichr library LINCS L1000 Chem Pert Consensus Sigs
Set type: genes differentially expressed after treatment with a drug or compound
Resource: https://maayanlab.cloud/sigcom-lincs/#/Download

Up-regulated or higher (248):
ABCA1, ACP6, ACSL4, ACSS3, ADGRL2, AFF1, AFP, AHNAK, AK4, AKR1B10, ALDH1A3, ANPEP, ANXA1, ANXA5, AP1S2, AQP3, ARHGEF3, ASPH, ASXL2, BBX, BMP4, BMPR1A, BST2, CADM1, CALML3,
CAP2, CASP10, CASP4, CAV1, CBR3, CCL13, CCL18, CCL2, CD44, CD59, CDCP1, CDH2, CEP170, CFI, CHIC2, CHRDL1, CHST11, CHST15, CKAP4, CLCA2, CNIH3, COL14A1, CPVL, CREB3L2, CSGALNACT1,
CST4, CSTA, CTSC, CXADR, CXCL14, CXCL8, DCBLD2, DEFB1, DIO2, DKK1, DOCK4, DPYD, DST, DUSP4, DUSP6, EBP, EMP2, ENC1, ENPP1, EPHA2, EPN2, ETV1, ETV5, EXOSC4, F2R,
F2RL1, FABP4, FCGR2A, FERMT1, FGF13, FN1, FNDC3A, FNDC3B, FOSL1, FPR1, FST, FUT8, FZD10, FZD6, GAD1, GALNT6, GLG1, GOLGA8A, GPC3, GPD1L, GULP1, HAL, HBEGF, HGF, HK2,
HMGA2, HMOX1, HOMER1, HSPA1A, HSPA6, HSPA8, HSPH1, ID1, IDH1, IFI16, IFI27, IL13RA2, ITGA2, ITGA6, ITGBL1, ITPR3, IVL, JAG1, JRKL, KCNN4, KDM6A, KRT15, KRT16, KRT23, KRT5,
KRT6A, KRT6B, KYNU, LRP8, LY6D, LY96, LYPD1, LYPD3, MAFB, MAP4K4, MCL1, MET, MGP, MMP12, MMP16, MNAT1, MNDA, MSANTD2, MT1X, MUC5AC, MX2, MXRA5, NAV3, NDNF, NET1,
NFIB, NLGN4X, NOTCH2, NOTCH2NLA, NQO1, NRP1, NTRK2, PDE8B, PDGFRA, PHLDA1, PI3, PKIA, PKP1, PLAT, PLAU, PLAUR, PLCB1, PLIN2, PMEPA1, POLR3K, POPDC3, PRNP, PRRC2C, PRRX1, PSMD11,
PTHLH, PTPRG, PTPRZ1, PUDP, RAB14, RAB38, RAPGEF2, RBMS1, RDX, RGS4, ROBO1, RRM2, S100A11, S100A7, S100A8, S100A9, S100P, SCAND1, SELENOP, SERINC5, SERPINB3, SERPINB4, SERPINB5, SFN, SFRP1,
SLC20A1, SLC2A3, SLC37A4, SLC43A3, SLC47A1, SLC6A14, SLIT2, SMC1A, SNAPC1, SNTB2, SOAT1, SOX9, SPOCK1, SPP1, SPRR1A, SPRR1B, SPRR2B, SPRR3, SPRY2, SPRY4, SRPK1, ST3GAL5, STC1, STX1A, SYNCRIP,
TACSTD2, TCFL5, TCN1, TFAP2C, TFPI, TGFA, TLR4, TM4SF1, TNC, TOP1, TOR1A, TP63, TPBG, TRIM24, UBA6, UBR5, UPP1, USP7, VCAN, VEGFC, WNT5A, WWTR1, XPO7

Down-regulated or lower (241):
ABCA2, ABCC4, ABHD17A, ADAMDEC1, AGR2, AK1, ANXA4, ASL, ASMTL, ASS1, ATF3, ATP8A1, AUTS2, BANK1, BASP1, BCAM, BCL7A, BIRC3, BLNK, BSPRY, C3, CBFA2T3, CCL20, CCL5, CCNB1IP1,
CCNB2, CCNG1, CCNG2, CCR7, CD19, CD200, CD34, CD79A, CD81, CD83, CD8A, CDC20, CDH17, CDKN2A, CDKN2C, CEBPG, CFTR, CGA, CHAC1, CHP1, CIAO3, CKB, CKM, CLCA1, CLDN3,
CLDN8, CLIC5, CLIP2, CNN1, COL15A1, COL1A1, COL4A2, COL4A3, COL9A2, COX16, COX5A, CPM, CRIP1, CXCL10, CXCL13, CYFIP2, DDX3Y, DEPTOR, DLK1, DMAC2L, DMPK, DNAJB2, DNM1L, DSP, DTX4,
EDN1, EIF1, EIF1AY, EIF3F, ELF3, ELN, ELOVL5, EPHB2, EPHX2, EPS8L2, ERBB2, ERBB3, FAM117A, FGFR3, FILIP1L, FIS1, FNBP1, FOXD1, FTH1, FXYD6, GATA3, GCG, GNAS, GPA33, GPR18,
GPR183, GPX4, GSTP1, HACD1, HLA-DQA1, HMG20B, HOPX, HOXB13, HOXB7, HSPA2, HSPB6, HSPB7, IER5, IFT122, IKZF1, IL32, INSM1, IRF8, IRS2, ISCA1, JAG2, JCHAIN, JUP, KDM5D, KIF20A,
KIF5C, KLRK1, KPNA2, LAMP3, LGALS4, LHPP, LSR, LTF, MAP7, MICAL1, MLF1, MPC2, MS4A12, MSLN, MTA1, MUC2, MXRA7, MYB, MYBL1, MYL9, MYO6, MYRF, NDUFV1, NEFM, NEK2,
NEO1, NFIL3, NID2, NMT2, NMU, NUPR1, NUSAP1, NXN, OPTN, PAX5, PCBP2, PCK1, PCSK6, PDCD6, PDLIM3, PEA15, PLA2G2A, PLA2G4C, PLPP1, PLXNB2, PLXND1, PMM1, PNKP, POU2AF1, PPP1R16B,
PRKAR2B, PRODH, PRUNE2, PSG5, PTTG1, RASGRP1, REEP1, REL, RETREG1, RFTN1, RGCC, RHOB, RNF19B, RNH1, RPS6KA2, RSRP1, RUNX3, SAMSN1, SCD5, SCNN1A, SELL, SERPINB9, SERPINF1, SH3BGRL, SIDT1,
SLC12A7, SLC25A1, SLC25A4, SLC26A3, SLC3A1, SLC4A4, SOD2, SORBS3, SPAG1, SPINK2, SPINK4, SPON1, SRD5A1, SST, STAG3, STAP1, SYBU, TAX1BP3, TCL1A, TCTN1, TIMM22, TKTL1, TNIP1, TNNT1, TPGS2,
TPM1, TRPM4, TSC22D1, TSC22D3, TSPAN12, TSPAN15, TTC39A, TUBB4A, UGT2B17, VAMP1, VAV3, VCAM1, WFDC2, WTAP, XYLT1, ZG16
